Gene list: Mebendazole_SW 900
Species: Homo sapiens
Database: Harmonizome dataset Tahoe Therapeutics Tahoe 100M Perturbation Atlas
Description: Mebendazole perturbation in SW 900 cell line (Tahoe Therapeutics)
Set type: drug perturbation
Association: gene-drug perturbation associations by differential expression of gene following drug perturbation
Measurement: gene expression by RNA-seq

Increased expression (100):
- FTH1 (ferritin heavy chain 1)
- GAPDH (glyceraldehyde-3-phosphate dehydrogenase)
- PTMA (prothymosin alpha)
- MT2A (metallothionein 2A)
- TMSB10 (thymosin beta 10)
- HLA-B (major histocompatibility complex, class I, B)
- VIM (vimentin)
- CXCL8 (C-X-C motif chemokine ligand 8)
- HSP90AA1 (heat shock protein 90 alpha family class A member 1)
- B2M (beta-2-microglobulin)
- TMSB4X (thymosin beta 4 X-linked)
- FTL (ferritin light chain)
- CALR (calreticulin)
- NDRG1 (N-myc downstream regulated 1)
- CSF2 (colony stimulating factor 2)
- VEGFA (vascular endothelial growth factor A)
- SFTPA2 (surfactant protein A2)
- EEF2 (eukaryotic translation elongation factor 2)
- RPL35A (ribosomal protein L35a)
- P4HB (prolyl 4-hydroxylase subunit beta)
- ACTG1 (actin gamma 1)
- RPL37A (ribosomal protein L37a)
- ENO2 (enolase 2)
- RPL23 (ribosomal protein L23)
- RPS19 (ribosomal protein S19)
- POLR2A (RNA polymerase II subunit A)
- FLNA (filamin A)
- TPT1 (tumor protein, translationally-controlled 1)
- DDIT4 (DNA damage inducible transcript 4)
- RPS6 (ribosomal protein S6)
- TMED9 (transmembrane p24 trafficking protein 9)
- IFI27 (interferon alpha inducible protein 27)
- S100A6 (S100 calcium binding protein A6)
- RPL12 (ribosomal protein L12)
- RPL9 (ribosomal protein L9)
- RPLP1 (ribosomal protein lateral stalk subunit P1)
- MKI67 (marker of proliferation Ki-67)
- EIF4A1 (eukaryotic translation initiation factor 4A1)
- FOSL1 (FOS like 1, AP-1 transcription factor subunit)
- TPI1 (triosephosphate isomerase 1)
- RPL7A (ribosomal protein L7a)
- RPL19 (ribosomal protein L19)
- YBX1 (Y-box binding protein 1)
- LMNA (lamin A/C)
- S100A10 (S100 calcium binding protein A10)
- RPL31 (ribosomal protein L31)
- RPL26 (ribosomal protein L26)
- RPS8 (ribosomal protein S8)
- NUCKS1 (nuclear casein kinase and cyclin dependent kinase substrate 1)
- RPS3 (ribosomal protein S3)
- PKM (pyruvate kinase M1/2)
- SRRM2 (serine/arginine repetitive matrix 2)
- FAM13A (family with sequence similarity 13 member A)
- BHLHE40 (basic helix-loop-helix family member e40)
- HLA-A (major histocompatibility complex, class I, A)
- QSOX1 (quiescin sulfhydryl oxidase 1)
- RPL28 (ribosomal protein L28)
- POTEF (POTE ankyrin domain family member F)
- YWHAZ (tyrosine 3-monooxygenase/tryptophan 5-monooxygenase activation protein zeta)
- RPS21 (ribosomal protein S21)
- RACK1 (receptor for activated C kinase 1)
- PPP1R15A (protein phosphatase 1 regulatory subunit 15A)
- RPL36 (ribosomal protein L36)
- RPS29 (ribosomal protein S29)
- SUPT5H (SPT5 homolog, DSIF elongation factor subunit)
- RPL8 (ribosomal protein L8)
- RPS12 (ribosomal protein S12)
- EIF1 (eukaryotic translation initiation factor 1)
- PABPC1 (poly(A) binding protein cytoplasmic 1)
- SLC2A1 (solute carrier family 2 member 1)
- MYH9 (myosin heavy chain 9)
- HMGA1 (high mobility group AT-hook 1)
- UQCRB (ubiquinol-cytochrome c reductase binding protein)
- SDC4 (syndecan 4)
- HDGF (heparin binding growth factor)
- RPL13A (ribosomal protein L13a)
- TPM3 (tropomyosin 3)
- RPS17 (ribosomal protein S17)
- RPS11 (ribosomal protein S11)
- EEF1G (eukaryotic translation elongation factor 1 gamma)
- STC2 (stanniocalcin 2)
- RPL11 (ribosomal protein L11)
- RPS27 (ribosomal protein S27)
- PELO (pelota mRNA surveillance and ribosome rescue factor)
- NPM1 (nucleophosmin 1)
- LDHB (lactate dehydrogenase B)
- APLP2 (amyloid beta precursor like protein 2)
- ANKRD11 (ankyrin repeat domain 11)
- EEF1D (eukaryotic translation elongation factor 1 delta)
- BASP1 (brain abundant membrane attached signal protein 1)
- IER3 (immediate early response 3)
- MCL1 (MCL1 apoptosis regulator, BCL2 family member)
- RPL37 (ribosomal protein L37)
- LGALS1 (galectin 1)
- HSP90AB1 (heat shock protein 90 alpha family class B member 1)
- CXCL1 (C-X-C motif chemokine ligand 1)
- SF3A1 (splicing factor 3a subunit 1)
- HILPDA (hypoxia inducible lipid droplet associated)
- HSPA9 (heat shock protein family A (Hsp70) member 9)
- GPRC5A (G protein-coupled receptor class C group 5 member A)

Decreased expression (100):
- PTGS2 (prostaglandin-endoperoxide synthase 2)
- NRG1 (neuregulin 1)
- ITGA2 (integrin subunit alpha 2)
- GLIS3 (GLIS family zinc finger 3)
- HMGA2 (high mobility group AT-hook 2)
- AHR (aryl hydrocarbon receptor)
- EXT1 (exostosin glycosyltransferase 1)
- ITGA1 (integrin subunit alpha 1)
- CANX (calnexin)
- NAMPT (nicotinamide phosphoribosyltransferase)
- EFNA5 (ephrin A5)
- MBD5 (methyl-CpG binding domain protein 5)
- HSPA5 (heat shock protein family A (Hsp70) member 5)
- SYT1 (synaptotagmin 1)
- OSMR (oncostatin M receptor)
- TAS2R14 (taste 2 receptor member 14)
- RAI14 (retinoic acid induced 14)
- FNDC3B (fibronectin type III domain containing 3B)
- NRP1 (neuropilin 1)
- DST (dystonin)
- RUNX2 (RUNX family transcription factor 2)
- PDE4D (phosphodiesterase 4D)
- ETV6 (ETS variant transcription factor 6)
- DCBLD2 (discoidin, CUB and LCCL domain containing 2)
- ABCA1 (ATP binding cassette subfamily A member 1)
- TMEM156 (transmembrane protein 156)
- PLEKHA5 (pleckstrin homology domain containing A5)
- ASH1L (ASH1 like histone lysine methyltransferase)
- VCL (vinculin)
- PLOD2 (procollagen-lysine,2-oxoglutarate 5-dioxygenase 2)
- SMYD3 (SET and MYND domain containing 3)
- HIF1A (hypoxia inducible factor 1 subunit alpha)
- GPCPD1 (glycerophosphocholine phosphodiesterase 1)
- ZBTB20 (zinc finger and BTB domain containing 20)
- IL6ST (interleukin 6 cytokine family signal transducer)
- CPEB4 (cytoplasmic polyadenylation element binding protein 4)
- NRIP1 (nuclear receptor interacting protein 1)
- RAB31 (RAB31, member RAS oncogene family)
- HS2ST1 (heparan sulfate 2-O-sulfotransferase 1)
- ETNK1 (ethanolamine kinase 1)
- FOXP1 (forkhead box P1)
- CDH11 (cadherin 11)
- JMJD1C (jumonji domain containing 1C)
- ARID4B (AT-rich interaction domain 4B)
- NIPBL (NIPBL cohesin loading factor)
- MAML2 (mastermind like transcriptional coactivator 2)
- ASPH (aspartate beta-hydroxylase)
- CYP1B1 (cytochrome P450 family 1 subfamily B member 1)
- CEP350 (centrosomal protein 350)
- BAZ2B (bromodomain adjacent to zinc finger domain 2B)
- ELL2 (elongation factor for RNA polymerase II 2)
- BICD1 (BICD cargo adaptor 1)
- MBNL1 (muscleblind like splicing regulator 1)
- AOPEP (aminopeptidase O (putative))
- AEBP2 (AE binding protein 2)
- TXNRD1 (thioredoxin reductase 1)
- SQSTM1 (sequestosome 1)
- RANBP17 (RAN binding protein 17)
- ANKIB1 (ankyrin repeat and IBR domain containing 1)
- ZC3H11A (zinc finger CCCH-type containing 11A)
- GCC2 (GRIP and coiled-coil domain containing 2)
- KCNQ5 (potassium voltage-gated channel subfamily Q member 5)
- TXNIP (thioredoxin interacting protein)
- MCTP2 (multiple C2 and transmembrane domain containing 2)
- CLTC (clathrin heavy chain)
- MKLN1 (muskelin 1)
- ARHGAP35 (Rho GTPase activating protein 35)
- SEC31A (SEC31 homolog A, COPII component)
- TMEM165 (transmembrane protein 165)
- UGDH (UDP-glucose 6-dehydrogenase)
- RO60 (Ro60, Y RNA binding protein)
- VPS13B (vacuolar protein sorting 13 homolog B)
- ADD3 (adducin 3)
- BRAF (B-Raf proto-oncogene, serine/threonine kinase)
- ZCCHC7 (zinc finger CCHC-type containing 7)
- AP3B1 (adaptor related protein complex 3 subunit beta 1)
- TFPI (tissue factor pathway inhibitor)
- SIPA1L1 (signal induced proliferation associated 1 like 1)
- SOS1 (SOS Ras/Rac guanine nucleotide exchange factor 1)
- TNS3 (tensin 3)
- TTC28 (tetratricopeptide repeat domain 28)
- GPC6 (glypican 6)
- BABAM2 (BRISC and BRCA1 A complex member 2)
- FNBP1 (formin binding protein 1)
- TBL1XR1 (TBL1X/Y related 1)
- LCORL (ligand dependent nuclear receptor corepressor like)
- ERRFI1 (ERBB receptor feedback inhibitor 1)
- FMN1 (formin 1)
- USP34 (ubiquitin specific peptidase 34)
- MAP3K5 (mitogen-activated protein kinase kinase kinase 5)
- ANKRD28 (ankyrin repeat domain 28)
- BPTF (bromodomain PHD finger transcription factor)
- STAT1 (signal transducer and activator of transcription 1)
- TRPS1 (transcriptional repressor GATA binding 1)
- ZC3H12C (zinc finger CCCH-type containing 12C)
- HERC4 (HECT and RLD domain containing E3 ubiquitin protein ligase 4)
- TMEM263 (transmembrane protein 263)
- CDC42BPA (CDC42 binding protein kinase alpha)
- FBXW11 (F-box and WD repeat domain containing 11)
- ATP1B1 (ATPase Na+/K+ transporting subunit beta 1)
